Signature: PAR1 ACTIVATING PEPTIDE
Species: Homo sapiens
Database: PTMsigDB
Category: sites that change under a treatment, curated by PhosphoSitePlus

Proteins with sites that go up (4):
- AKT1 (AKT serine/threonine kinase 1): S473 up; PMID 14623889, 17827393, 19261611
- MAPK1 (mitogen-activated protein kinase 1): T185 up; Y187 up; PMID 19261611, 16467309
- MAPK3 (mitogen-activated protein kinase 3): T202 up; Y204 up; PMID 19261611, 16467309
- PRKCD (protein kinase C delta): Y313 up; PMID 17570831, 15811957
